Organism: Homo sapiens
Source: Harmonizome dataset NIBR DRUG-seq U2OS MoA Box Gene Expression Profiles
Set type: drug perturbation
Association: gene-drug perturbation associations by differential expression of gene following drug perturbation
Measurement: gene expression by RNA-seq

Increased expression (9):
VAPA, MYL6, PGP, PSMB5, COPZ1, PCBP2, RPS9, FBL, CDC20

Decreased expression (5):
- MTMR4 (myotubularin related protein 4)
- SNN (stannin)
- ZFPM1 (zinc finger protein, FOG family member 1)
- EPM2AIP1 (EPM2A interacting protein 1)
- SMG1 (SMG1 nonsense mediated mRNA decay associated PI3K related kinase)

Gene set: AA-99-HG56_0.01uM
Dose=0.01uM, Norketotifen, Histamine Receptor Antagonists targeting HRH1, HRH4, HRH2, HRH3 (Novartis, 9904236)
Link: https://pubchem.ncbi.nlm.nih.gov/compound/9904236
